Organism: Homo sapiens
Source: Enrichr library Sciplex Drug Perturbation Signatures 2025
Set type: genes differentially expressed after treatment with a drug or compound
Resource: https://jaspar.elixir.no/

Up-regulated or higher (498):
ABCA7, ABHD2, ABHD5, ABL1, ABO, ACAD10, ACSM3, ACYP2, ADD1, AFF1, AHNAK, AKAP9, AMBRA1, ANKRD13C, ANKRD28, ANO10, ANXA7, APPBP2, APTX, ARHGAP18, ARHGAP28, ARHGEF12, ARID1A, ARID1B, ARID2,
ARID4A, ASAP1, ASH1L, ASH2L, ASXL2, ATAD2, ATF7IP2, ATG5, ATM, ATP11B, ATP2B1, ATP2C1, ATP6V0A2, ATP7B, ATXN7L1, BAZ2B, BCAP29, BCAS3, BLVRB, BPTF, BRIP1, BRWD1, BSDC1, BSG, CA8,
CADM2, CALN1, CAMKMT, CARD8, CC2D1A, CCDC32, CCNI, CD58, CDC14A, CDK13, CDK6, CENPP, CFAP70, CFDP1, CHD6, CHD9, CHML, CHPT1, CLASP1, CLEC16A, CLTCL1, CMBL, CNNM2, CNOT10, CNOT2,
CNOT4, CNOT6, CORO1C, CORO2A, COX5B, CPED1, CPQ, CR1L, CREB3L2, CRPPA, CRTC1, CTCFL, CTSB, CUX1, CYB5R5, DCAF5, DCAF6, DDHD2, DDX42, DDX50, DENND1B, DENND4A, DGKI, DHRS3, DHX57,
DMXL1, DNAAF9, DNAH14, DNAJC6, DNM1, DPF3, DTL, DYRK3, EDEM3, EEF2K, EEIG2, EIF2AK1, EIF4EBP2, ELF2, ELOVL6, ELP4, ENOSF1, ENSA, EPS15L1, ERC2, ERGIC1, ERMAP, ESR1, EXOC4, EXOC6B,
EZH1, FAM184A, FAM193B, FAM222B, FAXDC2, FBXL17, FBXL20, FBXO42, FBXO9, FDFT1, FLOT2, FOXP1, FRYL, FXYD5, GALM, GALNT10, GALNT15, GALNT5, GAPVD1, GARRE1, GATA1, GATAD2B, GCC2, GDA, GDNF,
GLG1, GLYAT, GMCL1, GMPR, GMPS, GNAQ, GOLM2, GPC5, GPR137C, GSE1, GSPT1, GYPB, GYPE, HADHA, HBA1, HBA2, HBE1, HBG1, HBG2, HBP1, HBZ, HECTD4, HEMGN, HERC1, HERC4,
HIC2, HIP1, HLTF, HNRNPLL, HS2ST1, ICA1, IGSF1, IL12RB2, INTS6L, INVS, IQGAP2, ISYNA1, ITFG1, ITGAV, ITSN1, IVNS1ABP, KAT2B, KCNC3, KDM2B, KDM4C, KEL, KIAA1328, KIDINS220, KLHL21, KLHL22,
KLHL23, KLHL24, KLHL32, KMT2A, KMT2C, KPNA3, KPNA4, KRT19, KRT8, LDHD, LETMD1, LGR4, LONP2, LPCAT3, LRBA, LRIG2, LRP10, LTBP1, MACO1, MAD1L1, MAP2K5, MAP3K2, MAP3K5, MARCHF7, MARK3,
MBD5, MCF2L2, MCM10, MFSD2B, MGST3, MICU1, MIMS2, MLLT10, MLXIP, MOB1B, MON2, MPP2, MSH2, MTHFR, MTMR3, MUSK, MYH10, MYL4, N4BP2L2, NAE1, NCOA1, NCOA2, NCOA4, NEB, NEDD4L,
NEK1, NEK7, NFAT5, NFATC2, NFE2L2, NFIA, NIPBL, NME7, NPRL3, NR2C2, NSD2, NSD3, NSMAF, NSMCE2, NSUN6, NUP62, OPHN1, OR2AT4, OSBPL6, OSBPL8, OSBPL9, OXCT1, OXR1, PACSIN2, PARN,
PCDH9, PCMT1, PCNT, PCNX4, PCYOX1, PDE3B, PDPR, PDXDC1, PHF3, PHIP, PHKB, PI4KA, PIGU, PIK3CA, PJA2, PLA2G12A, PLCD1, PLD3, PLEC, PLEKHA5, PMEPA1, PNISR, POU6F2, PPCDC, PPM1H,
PPP1R12A, PPP1R9B, PPP2CB, PRKAA1, PRKAR2B, PRKD2, PRKN, PRKX, PSMD5, PTBP2, PTH2R, QRICH1, R3HDM2, RAB40C, RABGAP1L, RAD52, RAPGEF2, RASA2, RBM33, REL, RELN, RERE, RFX3, RHAG, RHCE,
RHD, RHOA, RIPOR3, RNASE3, RNF138, RNF215, RNF4, RNFT2, ROBO2, RORA, RPL11, RPL12, RPL13A, RPL28, RPL31, RPL37, RPLP0, RPLP1, RPS11, RPS17, RPS23, RPS6KC1, RPS8, RPS9, RSRP1,
SCAF8, SCAI, SCCPDH, SDCCAG8, SEC24B, SEM1, SEPTIN6, SERPINB6, SESN1, SETD2, SF3B1, SF3B3, SGMS1, SH3BP5, SHLD1, SIK3, SIPA1L1, SLC12A9, SLC25A1, SLC25A12, SLC25A13, SLC25A17, SLC25A21, SLC25A37, SLC30A10,
SLC30A8, SLC35E3, SLC38A10, SLC44A5, SLCO1A2, SMARCC2, SMG1, SMG6, SMURF1, SNAP29, SOX6, SPATS2, SPG11, SPG7, SPIDR, SPPL2A, SPPL3, SPTA1, SRPK2, SRSF10, SRSF11, SRSF4, SS18L1, SSBP3, SSH2,
ST3GAL2, ST3GAL3, ST8SIA6, STIM1, STIM2, STK38, SUMF1, TAFA2, TANC2, TANGO2, TANK, TBC1D14, TBC1D5, TECPR2, TESC, TET1, TET2, TEX9, TFDP2, TFR2, TLCD4, TLN1, TMEM117, TMEM131L, TMEM135,
TMEM164, TMEM245, TMEM44, TNFAIP8, TNKS, TNRC18, TNRC6B, TOP6BL, TP53BP1, TRAPPC9, TRIM33, TRIM56, TRIM58, TRIM66, TRPS1, TSG101, TSPAN5, TUSC3, TUT4, TXK, UBE2N, UBE4B, UBN2, UBR3, UBR5,
UBXN7, UROS, USP33, USP34, USP49, USP9X, VAMP2, VPS13B, VPS13D, VPS41, WASF2, WDR26, WDR37, WDR7, WIPF3, WRN, WWOX, XPO7, YPEL1, ZBTB20, ZBTB35, ZC3HAV1, ZDHHC14, ZFAND6, ZFHX3,
ZFPM1, ZFPM2, ZFYVE28, ZMYM4, ZNF273, ZNF33B, ZNF407, ZNF429, ZNF431, ZNF440, ZNF451, ZNF586, ZNF609, ZNF627, ZNF638, ZNF714, ZNF789, ZNF83, ZNF846, ZRANB2, ZRANB3, ZSCAN5A, ZYG11B

Down-regulated or lower (499):
AAK1, AARS1, ABCC4, ABL2, ACACA, ACAP2, ACOD1, ACTN4, ACVR1, ADAMTS14, ADAMTS3, ADGRE2, ADGRE5, ADGRV1, AFG1L, AFG2A, AGAP1, AHI1, AIG1, AIRIM, AK1, ALDH1A2, ALG8, ANAPC7, ANTXR2,
AP2B1, ARFGEF1, ARHGAP21, ARHGAP22, ARHGAP6, ARID4B, ARL15, ASPH, ASPM, ATAD3A, ATP11C, ATP13A3, ATP2A2, B4GALT5, BACH2, BAZ1B, BCAT1, BCL2L1, BMP2K, BRCA1, BTBD7, CALR, CALU, CAMK2G, CAPN2,
CARD11, CASS4, CBX5, CCM2, CCNY, CCT3, CD2AP, CD44, CDC37, CDCA2, CDCP1, CDIN1, CDKAL1, CENPF, CEP295, CEP83, CFAP161, CHD1, CHD4, CHD7, CKAP5, CLIC1, CLINT1, CLIP1, CLIP2,
CLTC, CMC4, CMSS1, CNKSR3, CNOT1, CNTNAP2, CPEB4, CREBBP, CSNK2A2, CTDSPL2, CTNNA1, CTPS1, CTSC, CUTA, CYTH1, DAPK1, DCAF10, DCHS2, DDX10, DDX46, DDX56, DENND5A, DEPDC1B, DHCR24, DHX9,
DIAPH1, DIAPH3, DIP2A, DIP2B, DNAJA3, DNAJC21, DNAJC5, DNAJC7, DNMT3B, DRC8, DYNC1H1, E2F3, ECPAS, EEA1, EEF2, EIF1, EIF2S3, EIF3E, EIF3G, EIF3H, EIF3I, EIF3K, EIF4G1, EIF5B, ELOVL5,
ELP6, ENO1, ENPP3, EPHB6, EPRS1, ERBIN, ERI1, ERI3, ERO1A, ESRRB, ESYT2, EWSR1, EXOC6, FAM120A, FAM168B, FASN, FBXL13, FGF13, FKBP5, FLNA, FNBP4, FNDC3B, FOXK2, FTH1, FTL,
FTO, FUCA2, G3BP1, GAB2, GABRE, GABRG3, GAN, GART, GATA2, GBE1, GCLM, GCN1, GFOD1, GFPT1, GIGYF2, GLO1, GLUL, GMDS, GNB1, GNPDA1, GOLGA4, GPATCH4, GRAP2, GRB10, GSTO1,
GTF2F2, GTF2IRD1, HDAC7, HEATR1, HERC2, HIPK2, HMGXB3, HNRNPC, HNRNPF, HNRNPU, HP1BP3, HPCAL1, HSP90AA1, HSP90AB1, HSP90B1, HSPA5, HSPA9, HSPD1, HUWE1, IARS1, IARS2, IGF2BP1, IMMP2L, INO80, IPO7,
IQGAP1, ITCH, ITPR1, ITSN2, JMJD1C, JUND, KAT6A, KDM4B, KHDC4, KIAA1958, KIF13A, KIF14, KIF15, KIF21A, KIF2A, KLHDC10, KNL1, KPNB1, LARP1B, LARS1, LATS1, LBR, LDHA, LDLR, LIN28B,
LMNB1, LONP1, LPIN1, LRIF1, LRP12, LRP8, LRPPRC, LRRC61, LRRC8B, LRRFIP1, LYPLA1, LYRM4, MACF1, MAML2, MAN1A1, MAN1A2, MAP4, MAP4K4, MARCHF3, MBNL1, MCAM, MCCC2, MCU, MDM2, MDN1,
MECR, MED12, MGAT5, MIA3, MKI67, MRTO4, MSN, MTCL2, MTHFD1L, MTMR1, MYB, MYO19, MYO1D, NAA25, NAP1L1, NAP1L4, NARS2, NBAS, NCAM2, NCOR2, NDC1, NDUFV1, NEDD4, NFX1, NGLY1,
NIBAN1, NLN, NMT1, NMU, NOC2L, NOP56, NOP58, NQO2, NR2F2, NR6A1, NUCB1, NUP107, NUP153, NUP155, NUP205, NUP210, OGDH, OGT, OSBPL3, P2RX1, P4HA1, PABPC1, PARP1, PCSK6, PDCD11,
PDE4A, PDIA3, PDIA5, PELI1, PHF19, PHGDH, PHTF2, PICALM, PIGG, PIK3CB, PITRM1, PKM, PKP4, PLCL1, PNPT1, POLE, POLE2, POTEF, PPA1, PPARD, PPARGC1B, PPIB, PPM1G, PPP6R3, PRELID2,
PRKCA, PRKCB, PRKDC, PRKRIP1, PRPF40A, PRR16, PRRC2A, PRRC2C, PSMA7, PSMD14, PSME4, PTBP1, PTGER3, PTMA, PTPN11, PTPN2, PTPN7, PTPRB, PUS7, QKI, QPCTL, RAB11FIP1, RAB1A, RAB27A, RAB3GAP2,
RAD54L, RAPGEF1, RBM15, REEP3, RFC2, RFWD3, RHOBTB3, RICTOR, RINT1, RNF169, RNF213, RPF2, RPL19, RPL23A, RPS6, RPS6KA5, RTN4, RYBP, SACK1A, SAMD4A, SAMSN1, SATB2, SCAF11, SCAF4, SCFD2,
SCN9A, SDF4, SEC31A, SEH1L, SELENOI, SEPTIN11, SERBP1, SERP1, SERPINB9, SETD5, SF3A3, SFSWAP, SH2B3, SHLD2, SHTN1, SINHCAF, SKA2, SLC16A1, SLC1A5, SLC20A1, SLC2A3, SLC38A1, SLC38A2, SLC39A11, SLC39A14,
SLC3A2, SLC5A3, SLC6A6, SLC6A8, SLC7A11, SLC7A5, SMAP2, SMARCA4, SMC4, SMCHD1, SMG5, SMYD3, SON, SORT1, SPRED1, SPTBN1, SQLE, SREBF2, SRMS, SRRM1, SRRM2, SSBP1, SSBP2, ST6GAL1, STARD4,
STAT3, STAT5A, STK4, STX8, STXBP5, SUZ12, SYT10, SYTL2, TAF3, TANGO6, TBC1D22B, TBC1D9B, TBL1XR1, TCOF1, TCP1, TFCP2, TGFB1, TIMP1, TLK1, TMC6, TMEM116, TMEM161B, TMEM209, TNIK, TOP1,
TPI1, TPX2, TRAP1, TRAPPC10, TRIM27, TRIP12, TSC22D2, TTC17, TTC7B, TUBB, UBAC1, UBAP2, UBR4, UGGT2, UNC13D, UQCC1, URB1, USP47, USP6NL, USP7, VARS1, VASP, VCL, VCP, VDAC1,
VEPH1, VIM, WAC, WARS1, WDR12, WDR20, WDR36, WWC2, WWP2, XPO1, XPO4, XPO5, XRCC4, XRCC5, YARS1, YES1, YWHAE, ZCCHC7, ZFAND3, ZFC3H1, ZFR, ZMYND8, ZNRF3, ZSWIM6

Gene list: K562 KW-2449 10UM 24H
